# KCNQ1 knockdown 96h MCF7

Organism: Homo sapiens
Source: Enrichr library L1000 Kinase and GPCR Perturbations
Set type: genes differentially expressed after knockdown, knockout, mutation or overexpression of the named gene
Resource: https://clue.io/

Up-regulated or higher (300):
A4GNT, ACKR3, ADAM17, ADARB2, ADD2, ADGRV1, ADRA1A, AGBL3, AGO3, AGRP, AKIP1, ALPK1, AMBRA1, ANAPC10, ANXA2P3, ASPHD1, ATP1B2, ATP6V1C1, ATRX, B3GALT1, BAGE, BAIAP3, BICDL1, BLVRB, BPESC1,
BTN2A2, C22orf31, C3orf36, CA5B, CABP5, CACNA2D1, CACNG3, CAMK1G, CBFA2T3, CBLIF, CBX6, CCL13, CCZ1B, CDC14A, CDC40, CDC50A, CDK7, CDKL5, CEBPZ, CEP164, CFAP43, CFAP45, CHAT, CHMP5, CHRM3,
CHRNG, CLCA3P, CLN8, CLOCK, CLPS, CNOT4, COL8A1, COQ7, COX7C, CREM, CSNK1G3, CSTF1, CTRB2, CYRIB, DAB1, DAPK3, DCC, DCSTAMP, DDX17, DDX3X, DENND6B, DHX15, DIDO1, DIO1, DLL3,
DR1, EDA, EEF1AKMT2, EFR3B, ELL, EPN3, ESR1, EXOSC7, EYA4, FAABTP, FAM120C, FBXW10B, FEM1B, FSTL4, GABRA3, GALT, GFOD1, GIP, GJA5, GJA9, GLT8D2, GPR75, GPSM3, GSC2, GUCA1A,
GUCY2F, H2AC13, H2AC15, H2AC18, H2AP, H4C4, H4C7, HAND1, HECW1, HEMK1, HLA-F, HNRNPA3P1, HOXB8, HPX, HRH4, HS2ST1, HTR3A, IFIT1, IFT57, IL11RA, IL12A, IL18BP, IL1RAPL1, INE1, INS,
ITGA9, JUN, KALRN, KANK3, KCNE2, KCNH6, KCNJ5, KCNQ1, KDM3A, KDM8, KIAA1614, KIAA1654, KIF17, KPNA5, KRTAP2-4, L3MBTL1, LARP7, LCOR, LGALS13, LINC00837, LOC100288594, LOC100505960, LOC257152, LPXN, LRRC19,
LRRC8B, LTC4S, MACF1, MAGIX, MAK, MAML3, MAP3K8, MAP4K5, MBD1, MBP, MGC13053, MICOS10P1, MOCS3, MORC2, MRPL24, MS4A2, MST1L, MTRF1L, MUSK, MVP, MYEF2, MYO7A, NAG18, NAT8, NCDN,
NECAB2, NEMF, NR5A1, NXPE3, OBP2A, OR11A1, OR2B6, OR3A2, OR7A10, PCDH11Y, PCDHA5, PCDHGA1, PCDHGA8, PCDHGB5, PCDHGB6, PCDHGC3, PDC, PDE12, PDE1C, PDE6C, PDE6H, PDHA1, PDHX, PDXDC1, PDYN,
PHF7, PIAS2, PKD2L1, PNPLA3, POLR3G, POU4F3, PPFIA2, PPIAL4A, PRICKLE3, PRMT7, PROZ, PSG11, PTTG2, PURG, RAB40A, RAB9BP1, RASL10A, RETN, RFPL1, RFX1, RGP1, RIOK3, RIPOR1, RPE65, RPGR,
RPL5, RPS14, RPS3A, RUNX1, SCARB1, SCO2, SEMA3B, SETDB1, SEZ6L, SLC18A2, SLC22A14, SLC25A30, SLC25A36, SLC26A4, SLC4A10, SLC6A7, SMAD9, SMC3, SNRPN, SNX2, SPART, SPATA31F2P, SRSF8, SSTR4, SSX3,
ST3GAL2, ST8SIA3, SYNGR1, SYT12, TAF1, TAS2R8, TBX5, TEX13B, TFE3, TFPT, THAP9, TMEM134, TNN, TPSAB1, TRIM3, TRIM48, TRPC5, TSPAN2, TTPAL, TUB, TUBA3D, UBA7, UBXN4, URI1, VCPIP1,
VDAC1, VEZT, VGLL4, VIP, VPS53, VPS9D1, WIZ, YRDC, YTHDF3, YWHAB, YY2, ZBTB33, ZKSCAN8, ZNF154, ZNF223, ZNF224, ZNF274, ZNF280B, ZNF287, ZNF549, ZNF674, ZNF7, ZNF79, ZNF80, ZP2

Down-regulated or lower (300):
ABAT, ABCA1, ABCB9, ACTL6B, ADGRB3, ADRB2, AGK, AHCTF1, AKAP1, AKIRIN2-AS1, AMELX, ANAPC1, ANXA2, ARFRP1, ARMH3, ASCC1, ASCC2, ATP6V0A2, ATP6V1D, ATP6V1G2, ATXN7L1, BBC3, BCORL1, BLCAP, BNIP1,
BRD7P3, BTN2A3P, C1orf159, C9orf78, CADPS, CCDC30, CCDC9, CCL24, CD226, CDC25C, CDC42, CDH20, CDHR2, CDK4, CDK5R1, CEND1, CENPI, CEP131, CFAP74, CHAF1A, CHMP1A, CHRNE, CLASP2, CLEC1A, CREBBP,
CRTAM, CRYBA1, CSK, CSTF2, CTDNEP1, CTDSPL, CTF1, CYP24A1, CYP2A13, CYP2B6, DAPK2, DBNDD1, DCAF8, DDT, DDX19A, DGCR6L, DKKL1, DMWD, DNAH9, DNASE1, DNASE1L1, DOCK4, DPEP1, DPP6, DSCC1,
E2F1, ELAC1, ERAP2, ERCC8, ESD, FAM13B, FAM66D, FANCC, FBXO22, FGF23, FOXE3, FUT5, GABRA6, GATAD1, GEMIN2, GFER, GINS3, GLP1R, GMPR2, GNA14, GNAS, GNB1, GNB5, GPATCH8, GSN-AS1,
GTF2A2, GTF2IRD1, GTF3C2, H2BC13, HEATR1, HECTD4, HIF3A, HJURP, HMGCR, HNF4G, HOXD13, HPSE2, HTR1A, HTR1D, HTR3B, IKZF4, IL17A, IL1A, IL9, ITGAX, ITGB8, KANK1, KCNJ12, KDM3B, KHK,
KIAA1661, KIF20B, KIR3DX1, KMT5A, LARS2, LFNG, LGR4, LIG3, LILRB3, LIM2, LMX1B, LOC51145, LOC80054, LPAL2, LRP10, LRRC75B, MAOB, MAP2K2, MAP3K9, MAP4K1, MARCHF2, MASP1, MED22, MEF2D, MIA2,
MINAR1, MKS1, MMP25, MOSPD3, MPP3, MRGBP, MROH9, MSH6, MST1, MTA2, MTARC1, MTMR4, MTOR, MVD, MYH3, NAGK, NAGLU, NANOG, NAP1L4, NCLN, NCOA3, NF1, NFKBIA, NKX2-8, NMBR,
NMRK2, NMT2, NOL6, NOL9, NPAS3, NPHP4, NUDT1, NUDT7, NUP107, NUP160, NUP42, NUP62CL, NYX, OPN1SW, OPRL1, ORC5, P4HTM, PAK2, PALB2, PAQR4, PARG, PARVB, PBRM1, PCDHA3, PCK2,
PCNA, PDCD11, PDX1, PGAM1, PHACTR4, PHF2, PI4KB, PIK3R4, PLCG1, PLEKHA1, PLEKHB2, PLEKHM2, PLXNB2, POLR2A, POMT1, PON1, PRKD1, PSMC3IP, PTCD1, PTENP1, RECQL4, REEP2, RERE, RIN1, RND2,
RRAS2, RRM1, RUNX2, RWDD2A, SDAD1, SEC14L4, SENP2, SETD4, SIGLEC5, SIRPB1, SIRT3, SIX6, SLC10A1, SLC23A2, SLC25A40, SLC26A1, SLC33A1, SLC35C1, SLC35F6, SLC38A4, SLC5A6, SLC67A2, SMC6, SMPD1, SNAP91,
SPTBN5, SRRD, SRRM1, ST8SIA1, STMN2, TAF6, TBC1D1, TCF3, TEDC2, TEX41, THNSL2, TIMM50, TJP1, TM9SF1, TMEM127, TMEM209, TMEM214, TOP3A, TRAPPC9, TRIM26, TRIM28, TRIM33, TRPV1, TSC2, TTC38,
TTF1, TYMS, TYRO3, UBE2D1, UBE2D4, UBOX5, USP19, VENTXP1, VPS33B, WAS, WDCP, WDR62, WDR77, WFDC8, WTAP, ZBBX, ZBTB14, ZBTB7B, ZER1, ZFR2, ZMYM2, ZNF200, ZNF286A, ZNF410, ZNF710
